Organism: Homo sapiens
Source: Enrichr library L1000 Kinase and GPCR Perturbations
Set type: genes differentially expressed after knockdown, knockout, mutation or overexpression of the named gene
Resource: https://clue.io/

Up-regulated or higher (300):
CHMP5, RPL23AP32, SELL, EPHX2, ID2, DCTN2, ARHGEF12, UFSP2, ETV2, GPR4, CHRND, CCDC40, GOLIM4, RRM1, CYB561D2, LIPE, RORC, OGA, C14orf93, RNF25, TUBA8, MAP4K2, PPP1R8, TBX4, ADPRH,
OSBPL2, TEX261, RCL1, TCP11L1, SLC27A5, SRSF1, PATZ1, EFNA3, JAK3, GIMAP4, TRGV5, VIPR2, SPG7, RASGRP2, ADISSP, CCS, PPP1R37, IFNB1, SLC39A8, IL16, SGF29, OR3A3, CDK16, TLX1, MYH13,
MCPH1, CLXN, ZBTB48, TMBIM4, SIRT3, SOX1, DNAI1, AFDN, MGRN1, PAK1, DPP6, BET1L, TCF3, CA5A, DOCK5, AAAS, HDAC6, PAN2, TEX264, SETD2, MAPK4, TP53, ZNF506, AANAT, RPL9,
SHCBP1L, CC2D1A, LIAS, PAOX, OPRL1, UBOX5, VAX2, NPR3, ZNF571, INSL3, CFAP298, POU3F4, VAC14, PLCB2, CFAP410, APOC4, POLDIP2, ATPAF2, FKBPL, AQR, EGOT, SHMT1, ENTPD6, VPS9D1, MAST2,
AGO4, OBP2A, LAS1L, PDGFB, CEP131, MAK16, IL12RB1, LGALS2, BID, PLCL1, RFX1, PHKA1, CYBC1, ZNF335, GTF2F2, PKLR, TRIM33, KANSL3, ZNF839, HTR6, ZNF821, HOXB1, SLC25A22, CPT2, HES1,
NFATC2IP, CSNK1G1, ICA1, THOP1, GIPR, SLC19A4P, NPM1, VPS45, GNAI2, KLHL12, EMILIN2, RAB27B, PPP6R2, CEACAM4, ZNF410, CST2, CBX7, FDXR, CAMK1G, AP5S1, KCNH4, S1PR2, QTGAL, EML3, YIPF6,
DEF8, CNGB1, TADA3, GDF15, EEF1AKMT3, FSCN2, LDLRAD4, PART1, ABCB6, NDST1, MAGED1, ZFP64, HEMK1, IP6K1, DMRT1, CGGBP1, ZNF200, TEX13B, CEP250, NLRP3, LENEP, TSNAXIP1, TNNI2, POLL, PIK3R3,
S1PR1, EPHB6, TSKS, H2BC5, EMD, PEX12, AVPR2, AGFG2, ZNF142, CCIN, PCNX2, VPS13C, KHK, HOXD9, PHAF1, DCXR, PGP, CSF2RA, C2orf42, MMADHC, GUCY1A2, EPHA4, ECE1, ZBTB20, PDX1,
ZNF253, CCT8L2, CLEC16A, CACTIN, RPH3AL, CASP2, MAIP1, RASGRP1, ASIC3, PMPCA, PKM, NOS3, PA2G4, ABCA12, PQBP1, IFT70A, OXLD1, PGM5, RBM22, HHLA2, LILRP2, GATB, ACTL7B, HEATR1, ESRRB,
PIEZO1, RASA4, ZBTB7C, TRPC7, CCDC57, TBC1D8B, OR3A2, ERICH1, TRPM2, EDF1, PSME3IP1, NCLN, SLC7A11, SEMA3B, UPB1, ESPN, SLC22A11, UPK3A, KCNJ4, TK1, HSPB1, POU3F3, PCBD1, BMP10, ANXA2P1,
ARHGEF15, TGM4, DNAI7, PAX1, TGFBRAP1, ING3, ACO2, ELK1, P2RX6, FAM182B, MFSD6, TRIP6, IL36R, PF4, SULT2B1, PLG, IVNS1ABP, KLHL18, ZNF322P1, NUP214, H1-1, KLF17P1, INTS7, PRKCH, NADSYN1,
GTF2E2, TRADD, ZIC4, MAP4K1, AIFM1, CRHR2, ANKRD49, FNDC8, SPTLC2, BRD7, TNK2, CASP8, CD36, HDAC7, PSMD5, PRF1, TMEM222, ARAF, BRSK2, TBL1X, TACSTD2, EFNA2, GET3, CDH7, CDC14B

Down-regulated or lower (300):
ABCD2, ABI1, ABT1, ACAP2, ACTR1A, ADA, ADAMTSL2, ADGRA3, ADGRB3, ADGRL1, ADGRL3, AGBL3, AKAP6, AKAP9, ALDH18A1, AMELX, ANKH, ANKLE2, ANXA4, AOC2, AOC4P, AP4E1, ARL4D, ARR3, ARSB,
ASB7, ATP12A, ATP8A2, ATXN3, BAGE, BCL9, BOK, BTNL2, C21orf91, C9orf40, CACNA1F, CACNG5, CASQ1, CATR1, CCNB1, CD3E, CDC42EP2, CDKN2D, CEBPE, CELF2, CEPT1, CHRNA5, CHRNB4, CHRNE, CLCA2,
CLTB, CNGB3, CNR2, COX17, CRYBA2, CRYBA4, CST8, DBH, DCAF11, DCAF6, DDOST, DDX1, DELEC1, DENND5B, DLC1, DLL3, DMD, DOC2B, DPF3, DPH5, DSC3, DSCC1, DTX3, EDEM3, ENTPD2,
EPB41, ERC2-IT1, ESPL1, F2RL2, FAM184A, FAM66D, FBXO7, FEV, FKRP, FLJ20712, FLJ42627, FOXA2, FRYL, GABARAP, GABRA2, GART, GCM2, GLI1, GLP1R, GLRA3, GML, GPATCH4, GPATCH8, GPR22, GPR32,
GSK3B, GTF3C3, GZMA, H4C7, H4C8, HACD3, HAND2, HBBP1, HCRTR1, HNRNPAB, HOXA11, HOXB5, HSP90B1, HSPA4, HSPB6, HTRA1, HUNK, IER2, IGF2R, IKZF3, IL1RAPL1, IL33R, ITGB1, KCNA4, KCNC2,
KCNC3, KIF1A, KIF3A, KIF5A, KLHDC2, KLK10, KRT37, KRT38, KRT85, L2HGDH, LAMA1, LINC00328, LLGL1, LLPH, LOC100130741, LOC100294145, LOC1720, LOC400084, LORICRIN, LPCAT3, MAGI1, MAML1, MCC, MCM6, MEG3,
METTL16, MINDY2, MOBP, MOSPD3, MRPS12, MT4, MUC8, MYCN, MYH15, MYL4, NEK1, NEUROD4, NKX2-1, NOS2, NOX3, NR6A1, NRCAM, NTNG1, NUP133, NXF3, OR2B2, OR2W1, OR7C2, OR7E19P, OSTM1,
PAPOLB, PAPPA2, PCDHB11, PCDHGA9, PDE6C, PDE6G, PDIA5, PHF24, PHLPP2, PHOX2B, PI4K2A, PIK3R2, PIKFYVE, PJA2, PLA2G3, PLAG1, PLAGL2, PLTP, POLR1G, POMGNT1, POP1, PPP2R5A, PPY, PRKY, PRLR,
PRPH2, PRR3, PRR34, PSG2, PSG6, PSG9, PSMD2, PTBP2, PTPN12, PTTG2, PXN, QPCTL, RAB35, RAB3IL1, RAB9BP1, RABIF, RAD21L1, RAD54L, RARB, RBBP6, RFPL1, RHBDD3, RHBDF2, RIOK2, RNF185,
RNF8, RPP30, RPS3, RPS6, RUNX1, SDC1, SEC14L5, SEMA4F, SGK2, SIRT5, SKIC3, SLC13A4, SLC25A16, SLC25A40, SLC25A42, SLC35E2B, SLC43A1, SLC4A10, SLC4A8, SLC5A4, SLC5A5, SLC6A8, SLC9A5, SLIT1, SMIM2,
SNRPC, SNX24, SS18, SSTR1, STK4, SUV39H2, SYCE1L, SYNJ1, SYNJ2BP, TAAR3P, TAC3, TACR3, TBC1D19, TDP2, TEDAR, TEP1, TERF2IP, TGFA, THBD, TMEM238L, TNNI3K, TOP3A, TP53I11, TPH1, TPP2,
TRA2B, TRBC2, TTK, TTR, TUB, UBE2L3, UBXN7, UCP1, UMPS, VASH2, VAT1, VEZT, VPS26C, WNT3, XIAP, ZBTB33, ZBTB7A, ZFR, ZNF407, ZNF471, ZNF480, ZNF492, ZNF549, ZNF8, ZPR1P1

Gene list: VIPR1 knockdown 96h HCC515
